Gene set: Throughput Molecule Screening Nrf2-Dependent GSE130294 8
Species: Mus musculus
Database: Enrichr library RNAseq Automatic GEO Signatures Mouse
Study: GSE130294
Set type: genes differentially expressed between conditions of a GEO RNA-seq study

Up-regulated or higher (250):
Ankrd10, Serp1, Il13ra2, Cars1, Iars1, Vash2, Mafg, Sipa1l2, Rela, Eaf1, Adam19, Smim14, Hspa9, Slc7a1, Rnmt, Tnfrsf26, Ets2, Phgdh, Cxcl2, Shmt2, Plxnb1, Serpinb2, Cyb5r1, Dusp4, Mustn1,
Unc93a2, Klf9, Lif, Myc, Jun, Tubb2b, Afg3l2, Arhgap44, Uso1, Dusp18, Retreg1, Manf, Trib1, Zdhhc18, Asns, Prex1, Nars1, Chac1, Tnfrsf12a, Slc7a11, Hspa5, Txnrd1, Psmd8, Plp2, Smad1,
Plekho1, Serpinb9b, Armcx3, Cdr2, Dusp10, Slc39a8, Mmp12, Mcf2l, Hspb8, Pdpn, Spty2d1, Acat3, Mast2, Tes, Slc41a2, Rnf19b, Tagln2, Cmas, Prrt1, Mrgbp, Lpin2, Klf11, Rapgef1, Prdx6, Aif1l,
Micall1, Nherf1, Tspan7, Trib3, Dab2, Ets1, Lmcd1, Chd5, Hsp90aa1, Taldo1, Rnf157, Il1rl1, Atf3, Usp12, Tnfrsf23, Xpot, Zfand2a, Eprs1, Cd109, Mars1, Phlda1, Ifrd1, Sgms2, Sdk1, Ndrg1,
Psmd11, Fam171b, Gsr, Shc2, 5031439G07Rik, Nes, Nedd4l, Creb5, Zfp704, Bcan, Atp13a4, Htr2a, Serpinb1a, Tshz1, Gpr137b, Slc38a1, Mcm7, Nkain1, Hs3st1, Nudt18, Dbn1, Fnip2, Rcan1, Slc39a6, Dusp3,
Vasn, Akirin1, Nceh1, Ext1, Ablim2, Rnf11, Tnfaip6, Mapk6, Slc39a10, Rtn4, Sptlc2, Slc16a10, Adarb1, Eda, Filip1l, Hid1, Klhl13, Rhou, Aldh18a1, Atp6v0e2, Agap1, Pde8a, Atf5, Atf6, Aldh1l2,
Tmem154, Gars1, Dnajb6, Slc7a5, Slc30a4, Mreg, Bsdc1, Tmeff1, Hk2, Nos2, Hyou1, Pik3cb, Adamts14, Mthfd2, Got1, Slc1a4, Gnpnat1, Pcbp3, Unc93a, Ticam1, Lpgat1, Acsl4, Vav3, Dnajb9, Fam98a,
Smoc1, Bcat1, Il6, Cd24a, Lrp8, Cdk18, Zfp655, Afap1l2, Slc20a1, Lpin3, Cd14, Ttc39c, Sulf1, Dcbld2, Cd200, Cd40, Lrrc8b, Rasl11a, Msn, Mcl1, Bdkrb1, Sh3bp4, Crem, Dusp8, Rell1,
Tbc1d9, Mex3b, Mcoln2, Atf4, Arl4c, Cntfr, Wsb2, Masp1, Zbtb21, Bdkrb2, Cntnap1, Srrm4, Cdr2l, Prss35, Tbx3, Arl15, Col12a1, Jund, Sema3b, Itgb3, Trmt61a, Hsd3b7, Rhoq, Psat1, Tpd52,
Tmod1, Pvr, Tars1, Mmp10, Zbtb10, Bmp2, Rusc2, Srxn1, Itga5, Hspa4l, Aars1, Glce, Dusp1, Ampd3, Trdc, Arhgef2, Dusp16, Gbe1, Atp8b1, Arg2, Zfp9, Fyn, Zyx, Peds1, Hhipl1

Down-regulated or lower (250):
1500009L16Rik, 2610524H06Rik, 4930523C07Rik, Abat, Abca8a, Abca9, Abhd14b, Ackr4, Acta2, Actg1, Acvr2a, Adam23, Adamtsl3, Adgra2, Adgre1, Adh1, Adk, Agtr1a, Agtr2, Amot, Angpt1, Apod, Arhgef9, Arsj, Atp2b4,
Avpr1a, Bgn, Bicc1, Bmper, C1rl, Cacna1d, Cacna1g, Cav1, Cavin1, Cbln1, Ccl11, Ccl9, Cd302, Cdc42bpg, Cdh11, Chst15, Cilp, Clec11a, Clec14a, Cnn2, Col11a1, Col15a1, Col18a1, Col6a1, Col6a2,
Col6a3, Col8a2, Colec12, Cpxm1, Csf1, Ctso, Ctxnd1, Cx3cl1, Cyb5r3, Cygb, Cyp2f2, Cyria, Cyth3, D630003M21Rik, Dcaf5, Deptor, Dhx58, Dio3, Dipk2a, Dkk2, Dse, Dync2li1, Ednra, Eepd1, Efemp1,
Egfl6, Emc2, Epas1, Epha4, Esm1, Etv5, Fah, Fam20a, Fam43a, Fas, Fmod, Foxs1, Fst, Gas6, Gatd3a, Gbp6, Ggt5, Glb1, Gng12, Gpr88, Gstt1, Gulp1, H2-T22, H2-T23, Hmgn3,
Hpgd, Hs6st2, Hsd11b1, Ifitm2, Ifitm3, Ifngr1, Igfals, Igfbp3, Igfbp5, Iigp1, Il15ra, Il16, Il1r1, Il33, Il6st, Irf7, Isg15, Islr, Itga11, Itm2b, Jade2, Kcnab1, Kcnf1, Kctd12, Kif26b,
Klhdc8a, Klhl5, Lgals3bp, Lgals9, Lgr5, LHFP, Lima1, Loxl3, Lrpap1, Lrrc17, Lrrn3, Lum, Lurap1l, Ly6a, Ly6c1, Ly6e, Maf, Magohb, Man1c1, Map4k3, Megf6, Meox2, Mgp, Mme, Mmp9,
Msrb3, Myl9, Mylk, Nedd9, Net1, Nid2, Nkd2, Npc2, Oasl2, Olfml2a, Olfml3, Ophn1, Osr2, P4ha3, Pamr1, Pcdh18, Pcdhgc3, Pcolce, Pcp4l1, Pde9a, Pdgfrb, Pdk4, Pdlim5, Phldb2, Pid1,
Plekhh2, Plpp1, Plscr2, Podn, Ppt1, Prelp, Prickle1, Prickle2, Prkar2b, Prss23, Psmb10, Psmb8, Psrc1, Ptgfr, Ptn, Rab3il1, Rerg, Rgs4, Ripor3, Rnd3, Robo1, Rspo2, S100a4, S1pr3, Scara3,
Scara5, Scd1, Septin11, Serpina3c, Serpina3f, Serpina3g, Sertad4, Sesn1, Sfrp1, Sh3kbp1, Sim2, Six1, Slc1a3, Slc29a1, Slc5a7, Slc9a9, Smoc2, Snai2, Sned1, Spon1, Spry1, Srpx, Stat1, Syt13, Tap1,
Tap2, Thbs1, Thra, Tifa, Timp3, Tlcd2, Tle2, Tmem106a, Tmem119, Tmem176a, Tnmd, Tnn, Tns3, Tpm1, Tpst1, Trib2, Tshz2, Tspan9, Ube2l6, Ugt1a6a, Unc93b1, Vcam1, Vsir, Wnt5a, Zfp36l2
